# Human skeletal muscle 19 years vs 65 years GDS4858 aging:11

Organism: Homo sapiens
Source: Enrichr library Aging Perturbations from GEO
Set type: genes differentially expressed between older and younger samples
Resource: http://www.ncbi.nlm.nih.gov/geo/

Up-regulated or higher (225):
KIF5B, GPAM, GREB1L, GLUL, RPS4Y1, DACT2, MYH8, PLPP3, ATP1B4, RLF, MRPS6, LINC00620, LOC100134445, PLIN4, ARFGAP2, MT1E, GZF1, ZNF488, ETS2, KDM3B, C12orf75, MT1HL1, C3, NUDT3, AQP4,
ECRG4, AIRE, RPL36AL, CFAP95, KCNJ12, GDNF, ACTC1, C19orf84, DACT1, SLC16A10, PJA2, RHOBTB1, GNRH2, ZNF784, MYH3, LAMA5-AS1, ARHGAP36, KCNJ18, PCOLCE2, MFAP5, LUM, YBX3, NAT8B, NFIL3, NRIP1,
CHST15, FKBP5, OLFM1, MVP, KCNE5, TMIGD2, DHRS3, FLRT2, ZCCHC2, MAOA, RRAD, MYOM1, WASHC4, TRAPPC8, LGALS1, STARD7, CERT1, ACP4, NNMT, SIM1, C6orf15, USP1, SH3RF1, SERPINA5, PRRG1,
BPIFA4P, METTL27, MT2A, CACNG1, MSANTD2, ALDH1A3, CST1, HSPA2, VMO1, IRF2BPL, MIR30C2, IGHG2, SLIT2, HOXD8, CALML6, NCOA3, PVALB, LOC101929076, RPUSD4, MACO1, SETD6, MYBBP1A, AMOTL2, RPS3, GLB1L2,
KANSL1-AS1, NIBAN1, SLITRK4, IP6K3, MT1F, NDUFAF1, LOC100506480, ACTN3, WFDC12, HBG2, LOC100506966, DHX29, LINC00310, ARHGEF16, MAFB, FRZB, SLC38A4, SMAD7, UHMK1, TMEM192, GDA, MT1H, FEZ2, THOC3, ZNF394,
IL17B, LINC01007, SLPI, GGNBP2, H3-3B, CXCL9, EFNB2, H1-2, TGFBR3, LRRC71, TUBA4A, CRIM1, PLAAT4, PMS2P9, FBXL3, LOC100288685, CEBPE, SLC24A3, FAM238C, CPED1, GPR62, CTXN3, SESN1, HK3, RNF25,
CHRNA1, MYOD1, LINC01091, ENHO, MYPN, CYREN, PDXP, LONRF1, PAGE1, KLF10, ROBO1, MT1X, IDO1, LRG1, HNRNPA1L2, ENOSF1, PPP3R1, CCDC3, EIF3G, COL9A3, S100A4, LOC100505584, METTL21C, JADE2, G0S2,
DNAJC1, GTF2H3, LOC100507328, EEF1B2, HMOX1, GABRR2, DNAJA1, MAT1A, LOC151121, TMT1A, MALAT1, DKFZP586I1420, DHRS7C, KCNQ5, SNHG5, KCNJ2, VAX2, C14orf180, NBPF1, PSMD6-AS2, HEXIM2, PIGS, PGAM2, INTS2, RPN1,
EFHD1, FOXF2, TAL2, CFAP107, ABRA, RBMXL1, GOLPH3L, SERTAD3, KCNQ1DN, IGFBP6, TOP1, SGF29, FEM1C, LOC100289333, LOC100507345, SLC5A3, TENT5C, UNC13C, ARL17B, LONRF3, GSDMC, RHBDF2, EMX2, DYNLL1, GLI1

Down-regulated or lower (375):
ABCC1, ABHD14B, ABHD17A, ABLIM3, ACAD8, ACOX2, ACYP2, AGBL1, AGTPBP1, AKAP19, AKR1B10, AKT1S1, AMPH, ANGPTL2, ANKRD49, AOPEP, APCDD1, AQP9, AR, ARMCX1, ARMCX2, ARMCX3, AS3MT, ASPN, ATP2A2,
ATP5PB, BASP1, BCO2, BEX2, BEX3, BHLHE41, BMP5, BTAF1, BTN3A3, C14orf132, C15orf40, C5AR1, C6orf136, CADM2, CALCOCO1, CALM3, CALU, CAMK2B, CAMK2G, CAP1, CAPZB, CARM1, CARNS1, CASTOR3P, CBR1,
CD302, CD34, CD74, CEBPG, CENATAC, CHCHD10, CHFR, CHP1, CHUK, CIART, CKB, CLASP1, CLASRP, CLC, CLEC2B, CLIC4, CLIC6, CLK1, CLPTM1, CNKSR2, COL4A1, COL5A2, COLEC12, COMMD8, CPVL,
CRNDE, CSF2RB, CSGALNACT2, CTSLP8, CTSS, CXCR2, CYB5D2, CYB5R3, CYB5R4, CYP2J2, DAAM2, DANCR, DDX39A, DEFA3, DENND2C, DESI1, DGKZ, DHTKD1, DLEU1, DMRT2, DNAJA4, DOK7, DPAGT1, DRAM2, EHBP1L1,
EIF2AK3, EIF4EBP3, EN1, EPDR1, ETNPPL, EVI2B, EVL, EYA1, FAM110B, FAM162B, FAM171A1, FAM217B, FAS, FBXO6, FCER1G, FCGR3A, FCGR3B, FGL2, FHIT, FKBP1A, FKTN, FN3KRP, FOS, FSAF1, GADD45G,
GBF1, GBP3, GCLM, GGTA1P, GIMAP6, GLT1D1, GNAL, GPCPD1, GRINA, GSKIP, GSTM1, GSTM2, GSTM4, GSTT2, GTF2I, H2AC19, H2BC12, H2BC21, H2BC5, H2BC7, H4C3, HCFC1R1, HEATR5A, HINT3, HLA-DQA1,
HLA-DRA, HOMER2, HSD17B11, HSPB6, HSPG2, ID1, IER2, IFI44L, IFI6, IFRD1, IGFBP4, IGFN1, IL32, ILF3-DT, INAFM1, IRF9, ISG15, ITGAE, ITGB6, ITIH4, KBTBD2, KCTD9, KDELR1, KLHL34, KLHL40,
LBP, LCP1, LDHB, LENG8, LEPROTL1, LINC00844, LINC01002, LINC01003, LINC01560, LMO2, LOC100130705, LOC100190986, LOC100287807, LOC100288320, LOC100288911, LOC100506014, LOC100506476, LOC100506563, LOC100506922, LOC100507448, LOC100509621, LOC100510009, LOC101928307, LOC283861, LOC389831,
LOC441124, LOC646903, LOC646934, LOC654342, LOC729887, LPIN1, LRRC37B, LRRC3B, LYZ, MACIR, MAPRE3, MCEE, MEST, METTL21EP, MFAP3L, MFSD1, MGME1, MICU1, MIEN1, MIF, MIMS2, MITD1, MLLT11, MNDA, MPEG1,
MRPL4, MSANTD4, MSN, MSRA, MUSTN1, MYL9, MYO5C, MYPOP, NCF2, NDFIP1, NDN, NDRG4, NDUFB8, NEDD1, NFIC, NINJ2, NIPSNAP3A, NKIRAS2, NPIPB15, NPIPB5, NPY6RP, NR1D1, NRAP, NTN4, NTPCR,
NUDT6, OGDH, OGFRL1, OLIG1, ORAI1, OSBPL3, OVOS2P, P2RX5, P2RY13, PANX1, PARP4, PCBD1, PEDS1, PF4, PHACTR4, PHF5A, PHLDA3, PHTF2, PLEKHO1, PLGLA, POPDC1, POPDC1-AS1, PPDPFL, PPFIA4, PPIL3,
PPP1R18, PRKCQ-AS1, PRUNE2, PSME4, PSPH, PTPN20, RAB30-DT, RBP7, RGS10, RGS18, RGS2, RHOJ, RND3, RNF149, RNF150, RNF166, ROGDI, RPAP3, RPS23, RPS6KC1, RSPO3, RXRG, S100A1, S100A12, S100A8,
S100A9, SAMD13, SCGB1D2, SCN4B, SCRN3, SDHAP2, SELL, SF3B4, SH2B3, SH3BGRL, SHANK3, SHPRH, SLBP, SLC26A9, SLC2A4, SLC38A1, SLC39A10, SLC7A5P2, SMAP1, SNHG1, ST8SIA5, STIMATE, STK39, STRN4, TAF1D,
TBC1D3H, TCEAL7, TCEAL9, TEKT4P2, TET1, TFRC, THAP9-AS1, TIGAR, TM9SF4, TMEM243, TMEM64, TMEM9, TNFRSF12A, TNFSF10, TPD52, TRAPPC1, TRIM41, TRIP10, TRMT11, TSLP, TSPYL5, TYROBP, TYRP1, TYW3, UBE2Q2,
UBE2S, UBE2V1, UBR7, UCKL1, UPP1, USP9Y, VASP, VEGFB, VNN2, VSIR, WBP2, WDR45, WDSUB1, WEE1, YBEY, YTHDC2, YTHDF3, YWHAE, ZBED5-AS1, ZFP62, ZNF195, ZNF407-AS1, ZNF415, ZNF580, ZNF667-AS1

Study: GDS4858
